# Traf3 OE mouse GSE14277 sample 2434

Organism: Mus musculus
Source: Enrichr library Gene Perturbations from GEO
Set type: genes differentially expressed after knockdown, knockout, mutation or overexpression of the named gene
Resource: http://www.ncbi.nlm.nih.gov/geo/

Up-regulated or higher (297):
A130040M12Rik, Abca3, Abcd3, Abcg1, Acaa1b, Acoxl, Acsl5, Akr1b1, Aldh1a7, Aldoa, Alox5ap, Ang, Anxa2, Anxa3, Anxa4, Apoc1, Aqp5, Arhgdib, Arl6ip1, Arpc1b, Asah1, Atp11a, Atp1b1, Atp5f1d, Atp5f1e,
Atp5mc3, Atp5mj, Atp5pb, Atp6ap2, Atp6v0c, Atp6v0d1, Atp6v0d2, Atp6v1c1, Atp6v1g1, Avpi1, Azin1, BC031181, Bcl2a1d, Bhlhe40, C1qbp, C3, C4b, Ca4, Ccl6, Ccz1, Cd14, Cd44, Cd53, Cd68, Cd9,
Cdc50b, Cebpa, Cept1, Ch25h, Chchd10, Chi3l1, Chia1, Chil3, Chmp4b, Cks1b, Cldn3, Cldn7, Clec4n, Clec7a, Clic3, Clu, Cmpk1, Cndp2, Cnn2, Cox4i1, Cox5a, Cox6b1, Coxfa4, Crlf1, Cstb,
Ctsa, Ctsc, Ctsd, Ctsh, Ctsk, Ctss, Ctsz, Cxcl15, Cxcl17, Cyb561a3, Cyba, Cybb, Cytip, Dad1, Dbi, Dcxr, Ddx3y, Dmkn, Dpp9, Dram1, Dusp6, Ear1, Ear12, Ear3, Eef2,
Efhd2, Egfl6, Egr1, Lbp, Eif2s3y, Elovl1, Emb, Emc6, F7, Fasn, Fcer1g, Fcgr3, Flot1, Fos, Fxyd5, Gabarap, Gapdh, Gclc, Gde1, Gja1, Glrx5, Gm10221, Gm10709, Gm16374, GM3601,
Gm4076, Gm6402, Gm8225, Golm1, Gpx1, Gpx4, Grn, Hacd3, Hax1, Hc, Hdgf, Hebp1, Hdc, Hexa, Higd2a, Hmgcs1, Hp, Hspa8, Dap, Icam1, Idh1, Igh-VJ558, Il18, Il18r1, Il33,
Iqgap1, Irx3, Itgax, Itgb2, Itih4, Itm2c, Bri3, Itpripl2, Krt18, Krt7, Krt8, Lamp1, Lamtor1, Lamtor3, Laptm5, Lcn2, Ldha, Lgals3, Lilrb4a, Lmo4, LOC100038947, LOC100503055, LOC100504949, LOC630855, Lpcat1, Lpl,
Lrg1, Lsp1, Mal, MARC2, Matn4, Mcemp1, Mfsd2a, Mgp, Mid1ip1, Mpeg1, Mrc1, Msrb1, Mt1, Psap, Mtch1, Muc1, Napsa, Ndufa13, Ndufa2, Ndufs7, Ndufv3, Nherf1, Npc2, Ear2, Oaz1-ps, P4hb,
Pdpn, Pebp1, Pfn1, Pglyrp1, Phlda1, Pld3, Plet1, Plin2, Plp2, Pnp, Ppid, Prdx1, Prdx3, Prnp, Prr13, Prr15l, Ptgr1, Ptgs1, Ptma, Ptprf, Pygl, Reep5, Retnla, Rnf149, Rnh1,
Rpl10, Rpl12, Rpl22l1, Rpl28, Rpl36al, Rpl8, Rps11, S100a1, S100a11, S100g, Scarb2, Scd1, Sdc1, Sdcbp, Selenbp1, Septin9, Serp1, Serpine2, Sftpb, Sftpd, Sgk1, Sgpp2, Sh3bgrl3, Shtn1, SIGLEC5,
Sirpb1a, Slc15a2, Slc25a39, Slc26a4, Slc34a2, Slpi, Smim22, Soat1, Acat2, Spint1, Spint2, St8sia6, Stard10, Taldo1, Tceal9, Me1, Tgfbi, Tgoln1, Tgoln2, Tma7, Tmbim6, Tmc4, Tmem176b, Tmem243, Tmem50b,
Tmem98, Lcp1, Trf, Trir, Tspan14, Tuba1b, Tuba4a, Tyrobp, Uba52, Ugt1a10, Uqcrh, Vamp8, Vcpkmt, Vdac2, Vmp1, Vps28, Wdr1, Wfdc2, Wfdc21, Zbtb42

Down-regulated or lower (303):
2900001G08Rik, 6230424C14Rik, Abi3bp, Acer2, Ackr3, Acvrl1, Adgre5, Adgrg6, Adgrl4, Adh1, Adrb1, Adrb2, Afap1l1, AI956758, Aldh1a1, Aldh6a1, Amotl2, Aox3, Aplnr, Aqp1, Arap3, Arhgef26, Arl3, Arrdc3, Atp5f1b,
AU020206, AW112010, B230337E12Rik, B2m, BC028528, BC094435, Bmp6, Bmpr2, Bvht, Cadm1, Calcrl, Calm1, Cat, Cav1, Cav2, Cavin2, Cbr2, Ccl21a, Ccl5, Cd200, Cd24a, Cd34, Cd81, Cdh11, Cdh5,
Cemip2, Ces1d, Ces2g, Cldn5, Clec14a, Clec1a, Clec2d, Clic4, Cnn3, Col3a1, Cox6a1, Crispld2, Csgalnact2, Ctla2a, Ctla2b, Cyb5a, Cyp2f2, Cyp4b1, Cyyr1, Dbp, Ddx3x, Ddx5, Dek, Dipk2a, Dlc1,
Ecscr, Eef1a1, Efemp1, Ehd4, Eif1, Eif2s3x, Eif4a2, Emp2, Esam, Ets1, Eva1b, F2r, Fendrr, Fhl1, Fkbp1a, Fkbp9, Fmo1, Fmo2, Fnbp1l, Foxf1, Gbp10, Gbp2, Gbp3, Gbp7, Gimap4,
Gm12191, Gm19579, Gm3150, Gm5805, Gng11, Golga7, Golm2, Gpihbp1, Grem2, Gsn, Gstm2, Gucy1b1, Gvin1, Gyg1, Gzma, H2-L, H2-M3, H2-Q6, H2-Q7, H2-T23, H2bc4, Hey1, Higd1c, Hilpda, Hmcn1,
Hnrnpa2b1, Hnrnpul1, Hpgd, Hsp90b1, Icam2, Ier3, Ifi204, Ifi27l2a, Ifi47, Ifitm1, Ifitm2, Ifitm3, Igfbp2, Igfbp3, Ighg, Igkv6-23, Igkv8-30, Iglc3, Igtp, Iigp1, Irgm2, Itga8, Itm2b, Jcad, Jchain,
Jun, Kdr, Kit, Klf2, Klf4, Krt79, Laptm4a, Lbr, Lgalsl, LHFP, Lmo2, LOC100503721, Lrat, Lratd2, Lrrc58, Ly6a, Lyve1, Lyz1, Macf1, Mal2, Mamdc2, Marcks, Mat2a, Mettl9, Mff,
Mfge8, Mndal, Morf4l1, Morf4l1-ps1, Mospd2, Ms4a4d, Myzap, Ndfip1, Nfe2l1, Npnt, Nptn, Nrep, Nrn1, Nxpe4, Ogn, Id3, Paip2, Pcolce2, Pde5a, Pdgfrb, Pgrmc1, Phldb2, Pisd-ps1, Pisd-ps3, Pkig,
Plac8, Plpp1, Plpp3, Pls3, Pltp, Plvap, Pon1, Postn, Ppp1cb, Ppp1r14a, Prelp, Prex2, Prickle2, Prss23, Ptprb, Pxdc1, Pxdn, Rab5a, Rab6a, Ramp2, Rapgef2, Rasgrp3, Rbp1, Rdx, Reck,
Rhob, Rhoj, Rnase4, Rpl11, Rpl13a, Rpl14-ps1, Rpl27a, Rpl32, Rpl37rt, Rpl38, Rpl39-ps1, Rps12, Rps13, Rps16-ps2, Rps21, Rps24, Rps27a, Rps27rt, Rps29, Rps7, S100a8, S100a9, Cd36, Scel, Scgb1a1,
Scgb3a2, Scn7a, Selenop, Sema3c, Septin4, Septin7, Serinc3, Serping1, Serpinh1, Spp1, Sh3bgrl, Slc43a3, Snrnp40, Snrpe, Sox17, Sparcl1, Spock2, Srgn, Taf9-ps, Tagln, Tbx2, Tcf21, Tcf4, Tek, Tgtp1,
Thbd, Tjp1, Tm4sf1, Tmcc2, Tmcc3, Tmco1, Tmem100, Tmem123, Tmem204, Tmsb4x, Tmt1a, Tmt1a2, Tnxb, Tppp3, Tspan12, Tspan13, Tspan3, Tspan7, Tuba1a, Ubb-ps, Ushbp1, Vcl, Vim, Vwf, Xist,
Ywhaq, Zfp36l1, Zfp503

Study: GSE14277
